Organism: Homo sapiens
Source: Enrichr library LINCS L1000 Chem Pert
Set type: genes differentially expressed after treatment with a drug or compound
Resource: https://clue.io/

Up-regulated or higher (115):
- ACOX1 (acyl-CoA oxidase 1)
- ACSBG1 (acyl-CoA synthetase bubblegum family member 1)
- ADH5 (alcohol dehydrogenase 5 (class III), chi polypeptide)
- AK2 (adenylate kinase 2)
- AKR1A1 (aldo-keto reductase family 1 member A1)
- ALDH1L1 (aldehyde dehydrogenase 1 family member L1)
- ALG8 (ALG8 alpha-1,3-glucosyltransferase)
- ALOX5AP (arachidonate 5-lipoxygenase activating protein)
- APMAP (adipocyte plasma membrane associated protein)
- APOE (apolipoprotein E)
- ARHGAP28 (Rho GTPase activating protein 28)
- ARID4A (AT-rich interaction domain 4A)
- ASCC3 (activating signal cointegrator 1 complex subunit 3)
- ASRGL1 (asparaginase and isoaspartyl peptidase 1)
- AVIL (advillin)
- BATF (basic leucine zipper ATF-like transcription factor)
- BTBD2 (BTB domain containing 2)
- BUB1 (BUB1 mitotic checkpoint serine/threonine kinase)
- C11orf71 (chromosome 11 open reading frame 71)
- C2CD5 (C2 calcium dependent domain containing 5)
- CA12 (carbonic anhydrase 12)
- CALM1 (calmodulin 1)
- CBFA2T2 (CBFA2/RUNX1 partner transcriptional co-repressor 2)
- CBLL1 (Cbl proto-oncogene like 1)
- CCDC25 (coiled-coil domain containing 25)
- CCL25 (C-C motif chemokine ligand 25)
- CD36 (CD36 molecule (CD36 blood group))
- CDC14B (cell division cycle 14B)
- CEBPD (CCAAT enhancer binding protein delta)
- CHRDL1 (chordin like 1)
- CIZ1 (CDKN1A interacting zinc finger protein 1)
- CLEC4A (C-type lectin domain family 4 member A)
- CLTA (clathrin light chain A)
- COL1A1 (collagen type I alpha 1 chain)
- COQ8A (coenzyme Q8A)
- CRISP1 (cysteine rich secretory protein 1)
- CRYGA (crystallin gamma A)
- CRYGB (crystallin gamma B)
- CYP2W1 (cytochrome P450 family 2 subfamily W member 1)
- DENND1C (DENN domain containing 1C)
- DHX38 (DEAH-box helicase 38)
- DMP1 (dentin matrix acidic phosphoprotein 1)
- DSG2 (desmoglein 2)
- EDA (ectodysplasin A)
- EPS8 (EGFR pathway substrate 8, signaling adaptor)
- ERG28 (ergosterol biosynthesis 28 homolog)
- ERLIN1 (ER lipid raft associated 1)
- FBXL12 (F-box and leucine rich repeat protein 12)
- FN1 (fibronectin 1)
- GM2A (ganglioside GM2 activator)
- GNAI3 (G protein subunit alpha i3)
- GRID2 (glutamate ionotropic receptor delta type subunit 2)
- GULP1 (GULP PTB domain containing engulfment adaptor 1)
- GYS1 (glycogen synthase 1)
- HEY1 (hes related family bHLH transcription factor with YRPW motif 1)
- HOXA2 (homeobox A2)
- IFNGR1 (interferon gamma receptor 1)
- IFNW1 (interferon omega 1)
- IL12A (interleukin 12A)
- INF2 (inverted formin 2)
- ING1 (inhibitor of growth family member 1)
- INVS (inversin)
- ITGA7 (integrin subunit alpha 7)
- ITGB3 (integrin subunit beta 3)
- JUN (Jun proto-oncogene, AP-1 transcription factor subunit)
- KBTBD11 (kelch repeat and BTB domain containing 11)
- KIF5C (kinesin family member 5C)
- LAMP2 (lysosome associated membrane protein 2)
- LHFPL6 (LHFPL tetraspan subfamily member 6)
- MAIP1 (matrix AAA peptidase interacting protein 1)
- MAP7D1 (MAP7 domain containing 1)
- MVB12B (multivesicular body subunit 12B)
- N4BP2L2-IT2 (N4BPL2 intronic transcript 2)
- NAV2 (neuron navigator 2)
- NAXD (NAD(P)HX dehydratase)
- NOTCH1 (notch receptor 1)
- NPBWR2 (neuropeptides B and W receptor 2)
- NR2F6 (nuclear receptor subfamily 2 group F member 6)
- PIP4K2A (phosphatidylinositol-5-phosphate 4-kinase type 2 alpha)
- PLP1 (proteolipid protein 1)
- PLS3 (plastin 3)
- PLXNA1 (plexin A1)
- PMP22 (peripheral myelin protein 22)
- PMPCA (peptidase, mitochondrial processing subunit alpha)
- PNLIPRP2 (pancreatic lipase related protein 2 (gene/pseudogene))
- PODXL (podocalyxin like)
- PPP1R14B (protein phosphatase 1 regulatory inhibitor subunit 14B)
- PRCP (prolylcarboxypeptidase)
- PSMG1 (proteasome assembly chaperone 1)
- PTK2B (protein tyrosine kinase 2 beta)
- PXN (paxillin)
- RARB (retinoic acid receptor beta)
- RBM6 (RNA binding motif protein 6)
- RFX1 (regulatory factor X1)
- RNASEH2A (ribonuclease H2 subunit A)
- RNF34 (ring finger protein 34)
- RPL18 (ribosomal protein L18)
- RRAGA (Ras related GTP binding A)
- SLC29A1 (solute carrier family 29 member 1 (Augustine blood group))
- SLC30A10 (solute carrier family 30 member 10)
- SLC38A6 (solute carrier family 38 member 6)
- SLC3A2 (solute carrier family 3 member 2)
- SNCA (synuclein alpha)
- SOD2 (superoxide dismutase 2)
- SPINK2 (serine peptidase inhibitor Kazal type 2)
- SQLE (squalene epoxidase)
- SSTR3 (somatostatin receptor 3)
- ST3GAL6 (ST3 beta-galactoside alpha-2,3-sialyltransferase 6)
- STX1A (syntaxin 1A)
- TCERG1 (transcription elongation regulator 1)
- TRIM13 (tripartite motif containing 13)
- UBQLN2 (ubiquilin 2)
- UNC93B1 (unc-93B1 regulator of TLR signaling)
- ZKSCAN5 (zinc finger with KRAB and SCAN domains 5)
- ZNF473 (zinc finger protein 473)

Down-regulated or lower (38):
CDC45, LINC01565, HCG4B, ALDH9A1, BZW1, ELK4, CXCL2, MTCL1, LINC00588, IFNA2, WASHC3, WASF3, CLEC1B, TBPL1, DNAJC1, CNTNAP2, APOA1, MBNL1, FMO2, PHGDH, BBX, EED, POLD4, ALDOA, MPZL1,
HLA-DMA, BICC1, GTF2E2, RBMS1, ATP5F1D, AFF1, PGAM1, GFRA2, ABCF1, CALML4, ATP2B2, CXCR4, LDAH

Set: CPC006 HCT116 6H-hki-272-10.0
